Gene list: CRCGN013_HEPG2_24H:F21
Species: Homo sapiens
Database: Harmonizome dataset Carcinogenome Chemical Perturbation Carcinogenicity Signatures
Description: 2,4,6-trimethylaniline 5.02 um perturbation at 24 h in HEPG2 (Carcinogenome)
Set type: small molecule perturbation
Association: gene-small molecule perturbation associations by differential expression of gene following small molecule perturbation
Measurement: gene expression by L1000 assay

Increased expression (38):
CHMP6 CARMIL1 HLA-DMA CASP2 MOK ADRB2 CEBPD LCN2 PPARG STIMATE NOTCH1 TIAM1 IKZF1 CCL2 CBR3 PIP4K2B NOL3 CYB561 NUDT9 GPER1 PRR15L TCFL5 MCUR1 NUTF2 UFM1
RRS1 PSMB3 DCUN1D4 SHC1 NGRN PCOLCE2 KLHL9 JADE2 PMM2 SDAD1 ADH5 ZNF589 HNRNPL

Decreased expression (20):
LDHD, DNAJA3, CNDP2, AURKB, DHRS7, HMGCS1, TLCD3A, TARBP1, TM9SF3, CRK, MTA1, TXNDC9, TES, TLR4, EXT1, CCNB1, PRMT3, NR2C2, EBNA1BP2, PHKG2
